# LJP005 SKBR3 24H-geldanamycin-10

Organism: Homo sapiens
Source: Enrichr library LINCS L1000 Chem Pert
Set type: genes differentially expressed after treatment with a drug or compound
Resource: https://clue.io/

Up-regulated or higher (95):
GSDME, SPON2, PDCD4, HSP90B1, UGCG, EIF5A, MMUT, XBP1, IGF2BP3, ADGRG6, ALDH8A1, ERBB2, XIST, SECISBP2L, JMJD6, BLVRA, COL1A1, CPS1, SERPINH1, MME, CSRP2, RRAGD, HSPH1, N4BP2L2, SDCBP,
ELF5, SEC24A, CPD, HLA-DQA1, NUCB2, RAPGEF2, CHI3L1, UBB, AUTS2, PTP4A1, C1orf54, FDFT1, CASP7, ANO1, TSPAN13, MATN2, EFEMP1, N4BP2L1, QKI, SC5D, HSPA1A, GSTM3, GPNMB, CCNG2, HSPB8,
HMGCS1, PLK2, MSMO1, SFRP1, TIMP3, FTH1, KIF14, EGF, ARL6IP1, NR3C1, AURKA, CDH1, EGR1, ZMYM2, TMED5, HLA-DQB1, EGFR, RGS2, CLGN, IFRD1, PLIN2, VWA5A, VAV3, FOXF2, DNAJB1,
ARAP2, NPC2, SCG5, QPRT, TBL1X, CTSL, PDZK1IP1, ADD3, RND3, OSBPL9, CXCL13, HSPA6, TAX1BP1, TFPI, DNAJB9, BAG3, EIF2AK3, IL6ST, ITM2C, NIBAN1

Down-regulated or lower (92):
EPS8 PNP AGTR1 GFUS SLC27A3 RPS4Y1 GAPDH AKAP1 IGFBP2 FABP5 LTF GMDS CSTA ADIRF COMP TM4SF1 GRIA2 HBB LOC100505650 ANXA5 FERMT1 SPON1 ID1 OSBPL10 ASL
OLFM1 PYCR1 ANPEP TPM1 PXMP2 PRKCD C2CD5 VCAN FLNA DTL CKB ARPC1B IER3 DCTPP1 JAG1 S100A9 GPD1L NFKBIA HK2 FGFR4 SCARB1 KLF4 GNAI1 MCF2L SPP1
ID2 PDGFRA TSPO CHGB FABP4 SLC5A6 LGALS4 THBS1 S100A8 FCGBP EZH2 DES SORBS3 SPINT2 TMSB15A EMP1 SLC1A1 ASRGL1 AKT1 FGFR2 AMDHD2 ACOT7 HNRNPAB CXCL5 LIG1
ID3 LAPTM5 CORO1A KCNMA1 TLR4 DAPK1 SERPINE1 CD320 PAFAH1B3 NASP SLC39A14 DDX3Y CAMP CDC25A IL1R2 PLA2G2A CD93
